Set: gentamicin-2082
Species: Homo sapiens
Database: Harmonizome dataset CMAP Signatures of Differentially Expressed Genes for Small Molecules
Set type: small molecule perturbation
Association: gene-small molecule associations by differential expression of gene following small molecule perturbation
Measurement: gene expression by microarray

Increased expression (97):
ABCC3 ARHGEF12 ATAD2B BAX BCL9 BMP2 BMP4 C1orf54 CACFD1 CACYBP CAMTA2 CCDC106 DGCR11 DHX35 DNAJB5 DSC2 DTX2 EIF2S2 EPS8L1 FAM174B FOXO1 GALNT14 GDPD3 GPR4 HABP4
INPP4A KCNAB1 KCTD17 KIAA0930 KIDINS220 KIF1C KRT16 LAMP1 LOC730101 LPAR4 LRRN2 LYL1 MAPK7 MAPT MIIP MLX MMP14 MPI MRPS34 MTSS2 MYRF N4BP2L2 NFKBIB NIPBL NMT2
NPM3 NUDT11 OVGP1 P2RY6 PACSIN3 PBX2 PHC1 PIDD1 PIK3IP1 PIP5K1A POLR1HASP PPBP PPCS PPIL2 PPP1R7 PRKRIP1 PTGES PVR RAB5B RARG RBPMS RPS9 SFTPB SHISAL1 SLC25A44
SLC30A5 SLC7A7 SNAPC2 SNCA SPATS2L SQSTM1 SRD5A2 SUGP1 SYT17 TBCD TLN2 TMEM120B TRMT9B TRPV1 TSPAN9 TUBA3C UTP18 XIAP ZNF358 ZNF41 ZNF710 ZNF79

Decreased expression (97):
ACAD8, ACVR2A, ALPK1, AMT, ANKRD40, AP4M1, ARHGAP45, ARL14, AZI2, BAG4, CA11, CACNG1, CCNF, CCNT1, CDK3, CHAC1, CHRNA5, CHST10, CMKLR2, CNGB3, CRISPLD2, CXCL2, CYP20A1, DAAM1, DCAF17,
EGF, EPN3, EXOC5, FA2H, FAAP24, FBRS, FCHSD2, GARRE1, GLT8D2, HDAC7, HINFP, IFT22, IGFLR1, JMJD4, KCTD20, KIF3A, KLHL12, KYAT1, LIG4, LRRC8E, MAGEA6, NOD1, NOL12, NT5M, OSMR,
OXR1, PGGT1B, PIGZ, PITPNM1, PLCG2, PPCDC, PRICKLE3, RARS1, RGP1, RIPK1, RUNX3, SCAMP5, SCML2, SCYL2, SDC3, SELENOP, SGPP1, SH3BGR, SLC17A5, SLC25A23, SP140L, SPATA2L, SPATA7, SYNJ2BP, SYTL2,
TBC1D19, TIMM22, TMC5, TMEM183A, TMEM209, TMOD3, TMSB15A, TNS2, TRIM21, TRNAU1AP, TTPAL, UBE2NL, VEGFB, ZMAT3, ZMYM3, ZNF124, ZNF215, ZNF273, ZNF33B, ZNF37BP, ZNF767P, ZSCAN26
